# APTO-253_NCI-H596

Organism: Homo sapiens
Source: Harmonizome dataset Tahoe Therapeutics Tahoe 100M Perturbation Atlas
Set type: drug perturbation
Association: gene-drug perturbation associations by differential expression of gene following drug perturbation
Measurement: gene expression by RNA-seq

APTO-253 perturbation in NCI-H596 cell line (Tahoe Therapeutics)

Increased expression (100):
- IGF2 (insulin like growth factor 2)
- EXT1 (exostosin glycosyltransferase 1)
- CADM2 (cell adhesion molecule 2)
- HSP90B1 (heat shock protein 90 beta family member 1)
- PRKG1 (protein kinase cGMP-dependent 1)
- ZBTB20 (zinc finger and BTB domain containing 20)
- HSP90AA1 (heat shock protein 90 alpha family class A member 1)
- HERC4 (HECT and RLD domain containing E3 ubiquitin protein ligase 4)
- RABGEF1 (RAB guanine nucleotide exchange factor 1)
- IMMP2L (inner mitochondrial membrane peptidase subunit 2)
- NALF1 (NALCN channel auxiliary factor 1)
- SLC2A3 (solute carrier family 2 member 3)
- PEG10 (paternally expressed 10)
- DST (dystonin)
- TCF7L2 (transcription factor 7 like 2)
- LRRFIP1 (LRR binding FLII interacting protein 1)
- JMJD1C (jumonji domain containing 1C)
- DDX1 (DEAD-box helicase 1)
- DNER (delta/notch like EGF repeat containing)
- RORA (RAR related orphan receptor A)
- ZSWIM6 (zinc finger SWIM-type containing 6)
- ARHGAP29 (Rho GTPase activating protein 29)
- HSPA5 (heat shock protein family A (Hsp70) member 5)
- AKAP9 (A-kinase anchoring protein 9)
- MED13 (mediator complex subunit 13)
- NDRG1 (N-myc downstream regulated 1)
- PLOD2 (procollagen-lysine,2-oxoglutarate 5-dioxygenase 2)
- MYCBP2 (MYC binding protein 2)
- PTK2 (protein tyrosine kinase 2)
- ARID4B (AT-rich interaction domain 4B)
- RAB2A (RAB2A, member RAS oncogene family)
- PDE10A (phosphodiesterase 10A)
- SLC38A2 (solute carrier family 38 member 2)
- ARRDC3 (arrestin domain containing 3)
- GPC6 (glypican 6)
- IGFBP3 (insulin like growth factor binding protein 3)
- RPL37 (ribosomal protein L37)
- VCL (vinculin)
- UBR5 (ubiquitin protein ligase E3 component n-recognin 5)
- GOLGB1 (golgin B1)
- EIF1 (eukaryotic translation initiation factor 1)
- MKLN1 (muskelin 1)
- NCOR1 (nuclear receptor corepressor 1)
- TNKS (tankyrase)
- LSAMP (limbic system associated membrane protein)
- TRIO (trio Rho guanine nucleotide exchange factor)
- SCD (stearoyl-CoA desaturase)
- XRN2 (5'-3' exoribonuclease 2)
- GOLGA4 (golgin A4)
- ARID1B (AT-rich interaction domain 1B)
- SYT1 (synaptotagmin 1)
- SETD5 (SET domain containing 5)
- MBNL1 (muscleblind like splicing regulator 1)
- TXNRD1 (thioredoxin reductase 1)
- KMT2C (lysine methyltransferase 2C)
- CANX (calnexin)
- EIF4G2 (eukaryotic translation initiation factor 4 gamma 2)
- MYOF (myoferlin)
- FLNB (filamin B)
- PKM (pyruvate kinase M1/2)
- RSL1D1 (ribosomal L1 domain containing 1)
- PHF3 (PHD finger protein 3)
- CDH13 (cadherin 13)
- ANXA2 (annexin A2)
- WAC (WW domain containing adaptor with coiled-coil)
- RPL19 (ribosomal protein L19)
- SGIP1 (SH3GL interacting endocytic adaptor 1)
- RNF213 (ring finger protein 213)
- RAD51B (RAD51 paralog B)
- HMGA2 (high mobility group AT-hook 2)
- AGAP1 (ArfGAP with GTPase domain, ankyrin repeat and PH domain 1)
- PGK1 (phosphoglycerate kinase 1)
- IGF2BP2 (insulin like growth factor 2 mRNA binding protein 2)
- FNDC3A (fibronectin type III domain containing 3A)
- NPM1 (nucleophosmin 1)
- GBE1 (1,4-alpha-glucan branching enzyme 1)
- STAU1 (staufen double-stranded RNA binding protein 1)
- ERRFI1 (ERBB receptor feedback inhibitor 1)
- EIF5B (eukaryotic translation initiation factor 5B)
- RPL15 (ribosomal protein L15)
- TPM4 (tropomyosin 4)
- ANKRD17 (ankyrin repeat domain 17)
- SEMA3A (semaphorin 3A)
- PTPRK (protein tyrosine phosphatase receptor type K)
- GLS2 (glutaminase 2)
- RPL11 (ribosomal protein L11)
- BBX (BBX high mobility group box domain containing)
- RPL7A (ribosomal protein L7a)
- PDE4D (phosphodiesterase 4D)
- CD44 (CD44 molecule (IN blood group))
- ASPH (aspartate beta-hydroxylase)
- NPAS2 (neuronal PAS domain protein 2)
- BRIP1 (BRCA1 interacting DNA helicase 1)
- GMDS (GDP-mannose 4,6-dehydratase)
- MED13L (mediator complex subunit 13L)
- CXCL8 (C-X-C motif chemokine ligand 8)
- RPS8 (ribosomal protein S8)
- SMYD3 (SET and MYND domain containing 3)
- PARD3 (par-3 family cell polarity regulator)
- SPAG9 (sperm associated antigen 9)

Decreased expression (84):
- EGFR (epidermal growth factor receptor)
- TMSB10 (thymosin beta 10)
- ARID2 (AT-rich interaction domain 2)
- HNRNPA2B1 (heterogeneous nuclear ribonucleoprotein A2/B1)
- RBPJ (recombination signal binding protein for immunoglobulin kappa J region)
- ERO1A (endoplasmic reticulum oxidoreductase 1 alpha)
- CD55 (CD55 molecule (Cromer blood group))
- MT2A (metallothionein 2A)
- FNDC3B (fibronectin type III domain containing 3B)
- ATP2B1 (ATPase plasma membrane Ca2+ transporting 1)
- LPP (LIM domain containing preferred translocation partner in lipoma)
- RPLP2 (ribosomal protein lateral stalk subunit P2)
- MMAB (metabolism of cobalamin associated B)
- ITGA6 (integrin subunit alpha 6)
- KANSL1 (KAT8 regulatory NSL complex subunit 1)
- DSCAM (DS cell adhesion molecule)
- FN1 (fibronectin 1)
- PTMA (prothymosin alpha)
- SLTM (SAFB like transcription modulator)
- MYO10 (myosin X)
- GAPDH (glyceraldehyde-3-phosphate dehydrogenase)
- RPLP1 (ribosomal protein lateral stalk subunit P1)
- B2M (beta-2-microglobulin)
- THSD4 (thrombospondin type 1 domain containing 4)
- PRKCA (protein kinase C alpha)
- MACF1 (microtubule actin crosslinking factor 1)
- RPS6 (ribosomal protein S6)
- ANKHD1 (ankyrin repeat and KH domain containing 1)
- ELL2 (elongation factor for RNA polymerase II 2)
- IFIT2 (interferon induced protein with tetratricopeptide repeats 2)
- NFAT5 (nuclear factor of activated T cells 5)
- ANKRD12 (ankyrin repeat domain 12)
- NIPBL (NIPBL cohesin loading factor)
- VIM (vimentin)
- MCL1 (MCL1 apoptosis regulator, BCL2 family member)
- LRP1B (LDL receptor related protein 1B)
- ENO1 (enolase 1)
- PPP3CA (protein phosphatase 3 catalytic subunit alpha)
- AKAP12 (A-kinase anchoring protein 12)
- RPL37A (ribosomal protein L37a)
- PABPC1 (poly(A) binding protein cytoplasmic 1)
- RTN4 (reticulon 4)
- HNRNPC (heterogeneous nuclear ribonucleoprotein C)
- ACTG1 (actin gamma 1)
- RERE (arginine-glutamic acid dipeptide repeats)
- ZCCHC7 (zinc finger CCHC-type containing 7)
- YWHAZ (tyrosine 3-monooxygenase/tryptophan 5-monooxygenase activation protein zeta)
- SERPINE2 (serpin family E member 2)
- SVIL (supervillin)
- ITGB1 (integrin subunit beta 1)
- HNRNPH1 (heterogeneous nuclear ribonucleoprotein H1)
- PITPNC1 (phosphatidylinositol transfer protein cytoplasmic 1)
- NKD1 (NKD inhibitor of Wnt signaling pathway 1)
- FTL (ferritin light chain)
- TTC3 (tetratricopeptide repeat domain 3)
- ATP11A (ATPase phospholipid transporting 11A)
- TPT1 (tumor protein, translationally-controlled 1)
- LMO7 (LIM domain 7)
- RPL35A (ribosomal protein L35a)
- STC1 (stanniocalcin 1)
- DCBLD2 (discoidin, CUB and LCCL domain containing 2)
- ATXN1 (ataxin 1)
- HPCAL1 (hippocalcin like 1)
- RPS16 (ribosomal protein S16)
- ZFAND3 (zinc finger AN1-type containing 3)
- ADAMTS6 (ADAM metallopeptidase with thrombospondin type 1 motif 6)
- SMURF1 (SMAD specific E3 ubiquitin protein ligase 1)
- ZNF292 (zinc finger protein 292)
- RPS12 (ribosomal protein S12)
- SBF2 (SET binding factor 2)
- RPLP0 (ribosomal protein lateral stalk subunit P0)
- KTN1 (kinectin 1)
- MAML3 (mastermind like transcriptional coactivator 3)
- SERPINE1 (serpin family E member 1)
- HSP90AB1 (heat shock protein 90 alpha family class B member 1)
- RPS3 (ribosomal protein S3)
- LRBA (LPS responsive beige-like anchor protein)
- RACK1 (receptor for activated C kinase 1)
- PSD3 (pleckstrin and Sec7 domain containing 3)
- NF1 (neurofibromin 1)
- MYO1E (myosin IE)
- EEF2 (eukaryotic translation elongation factor 2)
- RPL12 (ribosomal protein L12)
- RASA2 (RAS p21 protein activator 2)
